Organism: Homo sapiens
Source: Harmonizome dataset NIBR DRUG-seq U2OS MoA Box Gene Expression Profiles
Set type: drug perturbation
Association: gene-drug perturbation associations by differential expression of gene following drug perturbation
Measurement: gene expression by RNA-seq

Increased expression (2):
RHOG GAPDH

Set: CA-67-XI76_1uM
Dose=1uM, Racepinefrine, (S)- (Novartis, 247704)
Link: https://pubchem.ncbi.nlm.nih.gov/compound/247704
